# Fenoterol

Organism: Homo sapiens
Source: Enrichr library LINCS L1000 Chem Pert Consensus Sigs
Set type: genes differentially expressed after treatment with a drug or compound
Resource: https://maayanlab.cloud/sigcom-lincs/#/Download

Up-regulated or higher (245):
TMEM243, DDX3X, P2RY13, ADAMDEC1, RAB2A, TFPI2, CKS2, OLFM4, UGT2B17, EXT1, MKI67, ARNT2, CD58, MAL, TFRC, CCNF, EPB41L4B, C1QA, ATP8A1, FGL2, IFITM3, PCDH9, SNAI2, SLC39A14, HLA-DMB,
SERPINE2, PLS3, CASP4, TFF1, BICC1, CCNB2, HLA-DPA1, ALCAM, SYNGR2, PDGFD, MYLIP, FOLR1, COL5A1, CYB561D2, YME1L1, MDFIC, MAML1, LY96, COL15A1, HLA-DQB1, LOX, CNN3, NID2, SH3GLB2, CHGA,
FAM171A1, MICAL2, NMU, GATA2, TRIB2, HSPA4, PDE1A, HLA-DQA1, PLAU, GPATCH8, FMO1, SVIL, SLC46A3, WLS, COMP, SLC37A4, FOXA1, TSPAN8, MAGEA6, IGHMBP2, NUP85, ALDH1A1, CPOX, CFB, PLXNC1,
PPIC, PHLDA2, CITED2, GNAI1, UBE2D1, NAV3, RTL8C, LIMCH1, GCG, EREG, HLA-DRA, AKR1B1, SGMS1, SPCS1, MRPS16, PRAME, ILF2, SNX11, CXCL9, PTTG1, ELANE, EPHA3, MAGEA12, ESPL1, APOE,
TMED3, LGR5, BEX3, GATA6, RAD51C, GSTA1, GPRC5A, GNG11, COL4A5, MARCKS, PAXIP1, DCN, NRIP1, CSRP1, GLS, SERPINI1, TMEM131L, COL11A1, ID1, SPAG6, KRT10, VAV3, SNRNP40, BASP1, ENPP2,
IRS2, TMEM14B, DUSP6, NAXD, MAF, STAT1, POU2AF1, GBP1, SREBF1, PALM, CHST2, TOX3, HHEX, SPINT2, KRT7, POSTN, CCL11, DNAJC6, ESRP1, JUP, GPD1L, GCH1, COX7B, KDELR3, PLAT,
POLR1D, LAPTM4B, PRTN3, TSPAN4, SELENBP1, S100A9, NID1, RARRES1, ADCY1, UBE2S, GAS1, IGFBP5, SELENOP, KIF18B, UBQLN2, CCNB1, ADH1C, IMPDH2, IL13RA1, EIF2S3, CASP2, FABP6, HOXD1, PLOD2, ATP10B,
CPB1, FA2H, MYO1D, KCNS3, CD40, MS4A6A, SMC1A, TDO2, SEMA3C, KDM6A, S100A7, SLC39A4, ALDH1A3, NXN, CYCS, RNF167, GNA11, PLA2G4A, RNASE1, TPD52, S100A8, MAFB, CDKN1C, ADH1B, MAMLD1,
TRIM28, MAGEA3, KRT18, MCTS1, MNDA, HEBP1, CXCL13, SMCO4, CCL8, JCHAIN, JADE2, E2F8, PCK1, PIGB, ERGIC3, LUM, CDCP1, DPYD, KRT81, PMP22, SPINK1, PDGFRA, STK39, CHGB, TMEM164,
UBE3C, SUCLG2, RAB38, DNAJC12, NUAK1, TRAPPC4, PCNA, GNAS, CRTC3, GIMAP6, F13A1, HSPA8, TMEM158, MARCKSL1, TNFRSF17, FAP, STC1, WIPF1, HSPH1, HMMR

Down-regulated or lower (247):
VWF, TMEM47, FABP5, ALDH2, MGLL, CDKN2A, CHEK1, STUB1, SPCS3, FAM169A, SLC30A1, CD7, FASTKD5, PEG3, ACKR3, CX3CL1, DYNC1LI2, PTHLH, DSG3, ACAT2, GLDC, SLC2A1, FSD1, ADH5, SUSD5,
NANOG, AKIRIN1, ITGB1BP1, CREB1, INPP5F, ARG1, FGFR1, LAPTM4A, ABCG2, YPEL5, CXCL14, KDM5D, RGS5, TM7SF3, JAM2, ATP1A2, BANK1, MATN2, BIRC3, KRT23, ADGRB3, SERPINB5, DAPP1, EIF1AY, SPIN1,
FAM107A, SLC31A1, DDIT3, AUTS2, APP, NT5C2, LPIN1, APOD, RHOB, ITGA6, ASTN2, GEM, NUBPL, GNA13, CD9, CLU, SF3A3, RABGAP1L, PELI1, VPS4B, CRYAB, CDO1, ETNPPL, CADM1, IL32,
MAST2, HEY2, PLCB1, RBM34, CDKN1B, MFAP3L, IFIT1, TAOK3, STC2, SNAP25, SLC7A11, REEP1, CIRSR, HPD, ADAT1, CDKN1A, WIF1, PTN, KRT14, OSBPL8, DAAM1, MAFF, FHL1, PGAM1, PLPP3,
SLC15A2, BBOX1, NOVA1, PSAT1, SPOCK2, JMJD1C, SPP1, TSPAN3, MMP7, PROM1, CORO1C, LAMC2, NUDT9, SCRG1, PRPF4, CRIP1, USP9Y, KLF6, KRT5, LY6D, NOTCH2NLA, ANO1, SH3BGR, PCTP, AGT,
HOPX, ATF3, SYNM, ZBTB20, NPIPB3, UGT2B28, LYPLA1, EZR, RND2, RBP1, ADM, ABAT, VAT1, GNLY, PIPOX, FABP4, ATP6V1G1, MYBPC1, QPRT, RND3, CYP27A1, SEC62, OPN3, PKP2, GPM6B,
CYP2J2, NFATC3, GPM6A, TMEM100, RAB11FIP1, LAMP5, SQLE, AQP9, DTNA, DAPK1, DNM1L, HMGCS1, BCAT1, COL2A1, METRN, IL1RN, ECM1, HBB, ZNF721, GOT1, ESR1, FBXO11, AREG, HSPB8, EMP1,
GNAQ, MMP10, LAMA3, ITM2C, PDGFA, RAP2A, ASRGL1, RHOC, BHMT2, CDK17, RAPGEF2, EMX2, PHLDA1, RAMP1, ADGRG2, GSTA4, ELOB, CCL20, GM2A, CLDN5, RGCC, CSRP2, NUDT11, PSMD1, NRIP3,
ID4, DNAJC10, SLC12A7, RBMS1, TM9SF3, SYBU, PKP1, IKBKE, TNIP1, ATXN3, VEGFA, PEBP1, TCF7, RIPK2, DDX3Y, ICAM2, GSTP1, IFI27, IDS, RAB29, BARD1, MMP19, CBS, TBC1D8, SPARCL1,
EXPH5, BIRC2, ZBTB43, MSMO1, SLC47A1, MPPED2, NPR2, GPR183, BPGM, TUBA1A, GALNT6, MSLN, GAP43, SCGB2A2, SALL1, CHI3L1, TSC22D1, RRAGC, IL1A, ADAM17, NTRK2, ERBB4
